Organism: Homo sapiens
Source: Enrichr library LINCS L1000 Chem Pert
Set type: genes differentially expressed after treatment with a drug or compound
Resource: https://clue.io/

Up-regulated or higher (49):
RELB, BCLAF1, APBA1, ASRGL1, FAM149B1, BABAM2, ZNF329, CPNE3, FRMPD4, RREB1, KCNK15, BHMT2, PCMT1, CEMIP2, CCND3, INPP1, CDC45, AUP1, ATP6V1C1, L1CAM, RAB11B, ACKR4, TLE6, CROCC, ABCA5,
CTBP2, DMWD, HMOX1, DNAJC24, IGFBP1, NCK2, GDI2, LHCGR, RAI14, BAHCC1, ITGA4, DDR1, DDX31, ATP2B2, KRT31, NUP188, BZW1, ADRB2, ATP2B3, ABCA6, ARHGAP29, ZSCAN2, CASP2, LDAH

Down-regulated or lower (39):
AASS, ABHD2, ADI1, AGK, AMOT, AMPD2, AOAH, AP3S2, APOC4, APOD, APOF, CCKBR, CDKN2D, CEP104, COL14A1, COX7B, CPSF7, DDR2, DRD1, DUSP7, ERBB2, GM2A, GPAA1, HHLA1, IDUA,
IL12A, NKAPD1, OXCT1, PAGR1, RALGDS, SGF29, SMG7-AS1, SMYD3, SNHG20, TAF4B, TAFAZZIN, TMEM97, VEGFD, ZXDB

Gene list: CPC006 SW620 6H-pkcbeta inhibitor-10.0
